# hydroquinone homo sapiens gpl570 gse31641 chdir

Organism: Homo sapiens
Source: Enrichr library Drug Perturbations from GEO 2014
Set type: genes differentially expressed after treatment with a drug or compound
Resource: http://www.ncbi.nlm.nih.gov/geo/

Up-regulated or higher (929):
2410015M20RIK, 8030462N17RIK, AARS1, AASDH, ABCA1, ABCB5, ACAD11, ACADVL, ACBD3, ACLY, ACO1, ACOT7, ACSL3, ACTN1, ACTN4, ADAMTS1, ADAR, ADCY9, ADD3, ADGRG1, ADNP, AFF4, AHNAK2, AHRR, AHSA2P,
AKAP11, AKAP12, AKAP17A, AKAP9, AMMECR1L, ANAPC5, ANK2, ANKFY1, ANKHD1-EIF4EBP3, ANKRA2, ANKRD10, ANKRD11, ANKRD54, ANKRD9, ANPEP, ANXA1, ANXA6, AOX1, AP2B1, AP3D1, APEX1, APLP2, APP, ARF4, ARFGAP1,
ARGLU1, ARHGAP24, ARHGEF12, ARHGEF2, ARID1A, ARID4B, ARL4C, ARMC9, ARMCX2, ARMCX3, ASAP2, ASCC3, ASH1L, ASNS, ATF3, ATF4, ATM, ATOSA, ATP1A1, ATP2A2, ATP6V1A, ATP6V1C1, ATP6V1H, ATP8B2, ATRX,
AVPI1, BACH1, BAG3, BAMBI, BBX, BHLHE40, BIRC6, BLTP1, BOD1L1, BPTF, BRD2, BRD8, BTN2A1, BTN2A2, C11orf96, C14orf132, C1orf52, C6orf62, CABLES1, CALD1, CAND1, CANX, CARS1, CAST, CAVIN1,
CBX3, CCDC73, CCDC80, CCND1, CCND2, CCNG2, CCNL1, CCNL2, CCPG1, CD109, CD44, CDC16, CDC42EP3, CDC6, CDH1, CDH3, CDK13, CDK17, CDK2, CDK5R1, CDK5RAP3, CDKN1A, CDKN1B, CEMIP, CENPF,
CEP170, CEP350, CERT1, CHD1, CHD2, CHD4, CHD9, CHKB, CHMP1B, CIRBP, CKAP5, CLIP1, CLTC, CNOT1, COL12A1, COL15A1, COL1A1, COL1A2, COL4A2, COL4A5, COL4A6, COL5A1, COL5A2, COL6A1, COL8A1,
COPA, COPB1, COPB2, CORO1C, CPEB2, CPEB4, CPOX, CREBBP, CREBRF, CREBZF, CRELD2, CRIM1, CSAD, CSE1L, CTBP2, CTH, CTNNA1, CTNNB1, CTR9, CTSK, CTSZ, CTTN, CXCL2, CXCL3, CYFIP1,
DAB2, DCT, DDB1, DDIT3, DDIT4, DDR2, DDX17, DDX24, DDX39A, DDX42, DENND4C, DHX33, DHX36, DHX9, DLG5, DMBT1, DMXL1, DMXL2, DNAJA4, DNAJB1, DNAJB11, DNAJB9, DNAJC13, DND1, DNMT1,
DOCK7, DSP, DST, DUSP10, DUSP4, DYNC1H1, DYNC1I2, DYNC1LI2, DYRK1A, DYRK3, E030019B06RIK, E2F7, EDNRB, EFHC1, EFTUD2, EGR1, EGR3, EIF1, EIF2AK3, EIF3A, EIF3B, EIF4A1, EIF4A3, EIF4E1B, EIF4G1,
EIF5, EIF5B, ELF1, ELP1, ELP2, ENPP1, EPB4.1L5, EPC1, EPRS1, ERBB3, ERBIN, ERCC5, ESYT1, ETNK1, ETV5, EWSR1, EXOSC8, FADS3, FAM156B, FAT1, FBN1, FBXO32, FBXO34, FBXW7, FHIP2A,
FICD, FLII, FLJ22536, FLNA, FLNC, FN1, FNBP4, FNDC3B, FNIP2, FOS, FYCO1, FYRD1, GADD45A, GADD45B, GALNT2, GANAB, GARS1, GART, GAS5, GCLM, GCN1, GCNT2, GFM1, GFPT1, GGNBP2,
GLB1L, GLG1, GMPPB, GNA11, GNL3, GNPTAB, GOLGA2, GOLGA4, GOLGA5, GOLGA8A, GOLGA8B, GOLGB1, GPAT4, GPBP1, GPR150, GPRC5A, GSDME, GSN, GTF3C1, GZF1, H1-0, H1-10, H1-2, H4C4, HAUS3,
HBP1, HECTD1, HERC2, HERC2P9, HERPUD1, HES1, HES6, HEXIM1, HK1, HK2, HLA-DRB1, HLA-F, HLA-G, HLTF, HMG20B, HMGB2, HMGCR, HMGCS1, HMOX1, HNRNPA2B1, HNRNPC, HNRNPD, HNRNPDL, HNRNPL, HNRNPR,
HPS3, HPS5, HSD17B7, HSP90AA1, HSP90AB1, HSP90B1, HSPA13, HSPA1A, HSPA1B, HSPA4L, HSPA5, HSPA6, HSPA9, HSPD1, HSPG2, HSPH1, HUWE1, HYOU1, IARS1, IBTK, ID2, ID2B, ID3, IDH1, IDI1,
IER2, IER5, IFFO1, IFIT3, IFNGR1, IFRD1, IGF1R, IGF2R, IGFBP2, ILF3, INPP4B, INSIG1, IP6K2, IPO9, IQGAP1, IRF1, IRF2BP2, IRS2, ITFG1, ITGA7, ITPKB, ITSN2, IVNS1ABP, JAK1, JMJD1C,
JUN, JUND, KANK1, KANK2, KAT6B, KAT7, KDELR3, KDM3A, KDM3B, KDM5A, KHDC4, KIAA1755, KIF5B, KIT, KLC1, KLF4, KLF6, KLHDC2, KLHL28, KLHL32, KPNA2, KPNB1, KTN1, L1CAM, LAMA2,
LAMA5, LAMB2, LAMC1, LARP1, LARS1, LATS2, LDLR, LGALS3BP, LIMA1, LINC00518, LIPA, LMNA, LMO4, LOC100101267, LOC100131564, LOC339047, LOC399491, LOC643300, LOC727989, LONP1, LONP2, LONRF1, LOXL2, LOXL4, LPAR6,
LPIN1, LRPPRC, LRRFIP1, LSS, LTBP2, LURAP1L, LZTS1, MACF1, MAF, MAFF, MAGED1, MAGED2, MAGT1, MALAT1, MAP1B, MAP3K5, MAP4, MAPK6, MARCHF6, MARS1, MATR3, MBP, MCL1, MCM3, MCM3AP,
MCM6, MDH1, MDM2, MED23, MEGF10, MELTF, METTL13, METTL17, MFSD12, MGLL, MICAL1, MIR21, MITF, MKNK2, MLEC, MLH1, MLPH, MMP1, MMP14, MMP2, MON2, MORC2, MPDZ, MPHOSPH8, MPRIP,
MRC2, MSH6, MSL1, MSN, MSTO1, MSTO2P, MT-CO1, MTDH, MTHFD1L, MTHFD2, MTMR4, MTO1, MVP, MXRA5, MYC, MYCBP2, MYH10, MYH9, MYLIP, MYLK, MYO10, MYO1C, MYO5A, MYOF, NABP1,
NACA, NACA4P, NADK, NAGK, NAMPT, NARS1, NAV2, NBPF10, NBPF11, NBPF14, NBR1, NCKAP1, NCOR2, NDUFS1, NEAT1, NEDD4L, NEK9, NES, NFE2L1, NFIL3, NFKBIA, NFKBIZ, NHSL1, NIBAN1, NIBAN2,
NIPBL, NISCH, NKTR, NOL8, NOMO3, NONO, NORAD, NOTCH2, NOTCH2NLA, NPC1, NPIPA1, NR1D1, NR1D2, NR4A1, NR4A2, NR4A3, NTM, NUCLEOLIN, NUMA1, NUP153, NUP205, NXF1, OAT, OCA2, OGA,
OGFOD1, OGT, OLFML2A, OOSP2, ORMDL1, OSBP, OSBPL8, OSBPL9, OSTM1, OTUD1, P4HA2, P4HB, PABPN1, PACSIN2, PAFAH1B1, PALM2AKAP2, PAM, PAPSS1, PARP1, PARP4, PAXBP1, PBRM1, PCBP2, PCDH17, PCDH7,
PCK2, PCMTD2, PCNA, PDCD6IP, PDE12, PDE4B, PDIA3, PDIA4, PDIA6, PDLIM3, PDPR, PDXDC1, PDZRN3, PER1, PFKFB3, PFKM, PGK1, PHF3, PHYHD1, PI4KAP1, PIEZO1, PIGG, PIKFYVE, PIM3, PJA2,
PKM, PKN2, PLAT, PLAU, PLEKHA5, PLIN2, PLK2, PLOD1, PLOD3, PLS3, PLXNB2, PLXNC1, PMAIP1, PMEL, PNISR, PNPLA8, POLR2B, PPFIA1, PPIL3, PPP1R12A, PPP1R15A, PPP1R3C, PPP3CA, PPP6R3, PRKDC,
PRNP, PRPF39, PRPF40A, PRPF8, PRRC2C, PRUNE2, PSAP, PSAT1, PSMD1, PTP4A1, PTPN14, PTPRG, PTPRM, PUM1, PUM2, PXDN, PYGL, QPCT, RAB24, RAB3GAP1, RAD21, RAI1, RAI14, RANBP2, RANBP9,
RAP2B, RAPGEF2, RASSF3, RBL2, RBM25, RBM28, RBM39, RBM44, RBM5, RBMS1, RDH11, RECQL, REV1, RGPD5, RGS2, RHOB, RIF1, RIOK3, RIPK4, RND3, RO60, RP11-298P3.3, RPL10, RPL17, RPN2,
RRAGA, RRAGC, RRAGD, RRBP1, RREB1, RRM1, RRN3, RSRC2, RSRP1, RTN4, RUFY3, S100B, SACS, SARS1, SASH1, SAT1, SCAF8, SCD, SCIN, SCYL2, SDAD1, SDF2L1, SEC16A, SEC23A, SEC23B,
SEC24D, SEC31A, SEL1L, SEMA4C, SEPHS2, SERINC5, SERPINH1, SESN2, SETD5, SETDB2, SF3B1, SF3B2, SGK1, SGSM2, SH3BP4, SH3BP5, SH3PXD2B, SHCBP1, SHMT2, SIK2, SKIC2, SLC11A2, SLC16A6, SLC18B1, SLC19A2,
SLC1A4, SLC25A36, SLC25A37, SLC2A3, SLC33A1, SLC35E2A, SLC39A11, SLC39A14, SLC39A6, SLC3A2, SLC43A3, SLC44A2, SLC71A2, SLC7A1, SLC7A11, SLC7A5, SLFN11, SLFN5, SLK, SMARCA1, SMARCA4, SMC1A, SMC3, SMC4, SNAI2,
SNHG1, SNRK, SNRNP200, SOAT1, SOD2, SON, SOX4, SP3, SPAG9, SPG11, SPG7, SPIRE1, SPPL2A, SPSB3, SPTAN1, SPTBN1, SQLE, SQSTM1, SREK1, SRGAP2C, SRP54, SRRM2, SRSF11, SRSF6, SRSF7,
SS18, STAG2, STAM, STAT2, STAT3, STAT6, STC2, STK24, STX16, STXBP1, SUCO, SUPT16H, SUPT7L, SVEP1, SYNCRIP, SYNRG, SYTL2, TACC1, TAF1D, TANC1, TANC2, TAOK1, TARS1, TAX1BP1, TBC1D9,
TCERG1, TCF25, TFAP2A, TFRC, TGDS, TGIF1, THAP9-AS1, THBS2, THOC2, TIA1, TIAL1, TIMP3, TJP2, TKFC, TLE1, TMEM138, TMEM18, TMEM39A, TMEM41B, TMEM87A, TNC, TNFAIP2, TNFAIP3, TNFAIP6, TNFRSF10B,
TNKS2, TNPO1, TOB1, TP53BP1, TPCN2, TPP2, TPR, TRAK2, TRAPPC8, TRIB2, TRIB3, TRIM22, TRIM27, TRIM63, TRIP12, TRPM1, TRPM3, TSC22D1, TSC22D2, TSC22D3, TTC14, TTC3, TUBB, TUBE1, TYR,
TYRP1, U2SURP, UAP1L1, UBA1, UBC, UBE4A, UBQLN1, UBR1, UBR2, UBR3, UBR4, UBXN4, UGCG, UGGT1, UHRF1, UHRF2, USO1, USP1, USP11, USP33, USP36, USP4, USP47, USP48, USP9X,
UTP6, UTRN, VAT1, VCAN, VCP, VEGFA, VIRMA, VMP1, VPS13C, VPS35, WARS1, WASF2, WASHC2A, WASHC2C, WASHC4, WDFY1, WDR1, WDR11, WDR19, WDR26, WIPI1, WNK1, WNT5A, WSB1, WTAP,
XIAP, XPNPEP1, XPO1, XPOT, XRCC5, XRCC6, YARS1, YME1L1, YTHDC1, YY1, ZBTB21, ZC3H11A, ZC3H13, ZCCHC14, ZDHHC7, ZEB1, ZEB2, ZFAND5, ZFP36L2, ZKSCAN1, ZNF106, ZNF331, ZNF451, ZNF550, ZNF627,
ZNF697, ZNF721, ZNF791, ZSWIM8

Study: GSE31641
